CPC020 VCAP 24H-17-beta-estradiol 17-valerate-10.0
Homo sapiens, Enrichr library LINCS L1000 Chem Pert

Set type: genes differentially expressed after treatment with a drug or compound
Resource: https://clue.io/

Up-regulated or higher (11):
- F11R (F11 receptor)
- ADH5 (alcohol dehydrogenase 5 (class III), chi polypeptide)
- ME2 (malic enzyme 2)
- GPR161 (G protein-coupled receptor 161)
- CEBPD (CCAAT enhancer binding protein delta)
- DNAJB4 (DnaJ heat shock protein family (Hsp40) member B4)
- UBE2J1 (ubiquitin conjugating enzyme E2 J1)
- ARID5B (AT-rich interaction domain 5B)
- ELAVL4 (ELAV like RNA binding protein 4)
- SPP1 (secreted phosphoprotein 1)
- PLS1 (plastin 1)

Down-regulated or lower (27):
GK COL4A6 TRAPPC13 TAF6 PPARG ASNS DEGS1 ANKRD27 APPBP2 COL5A1 STAT5B RECK GMIP ATP6V1D IL1B WASF3 ANKRD12 KIF14 BTN3A1 DENR SPTAN1 C2CD2 H2AC8 PSME2 CD47
CDC16 TGFBR2
